# GSE142210 4 V 10 PANOBINOSTAT HUMAN

Organism: Homo sapiens
Source: Enrichr library RummaGEO DrugPerturbations 2025
Set type: genes differentially expressed after treatment with a drug or compound
Resource: https://rummageo.com/

Up-regulated or higher (586):
AAGAB ABHD4 ABI1 ABRAXAS2 ACBD3 ACP7 ACVR1 ADAMTS1 ADM2 AGFG1 AIFM2 AIRIM AKR1B10 ALKBH3 ALOXE3 ALS2CL AMPD3 ANKRD33 ANKRD42 ANKS3 ANKZF1 ANXA7 AP4B1 APOL2 APTX
AREG ARFIP2 ARHGEF15 ARL16 ARL8A ARMCX1 ARMCX3 ARPIN-AP3S2 ARRDC4 ASNS ATF3 ATF6 ATG4A ATG5 ATOSB AUP1 AZIN2 BABAM1 BAG3 BBS4 BCL2L2 BET1L BEX2 BLMH BLOC1S5
BLZF1 BMAL1 BMERB1 BMP6 BNIP1 BPGM BRF2 BSDC1 BUD23 C10orf88 C1orf198 C1orf216 C1S C2CD4B C3orf52 C6orf89 C9orf72 CALCOCO2 CBLL1 CCDC174 CCDC47 CCL3 CCNB1IP1 CCNK CCNY
CDC42SE1 CDK8 CDPF1 CDR2 CEBPG CEP95 CERS6 CFAP73 CHAC1 CHMP1B CHMP2B CHORDC1 CLASP1 CLBA1 CLN8 CNKSR3 COLEC11 COPS2 COQ10B COX10 COX19 CRCP CREB3L4 CRTC2 CRY1
CSNK1A1 CSRNP1 CSRP1 CTSL CWC25 CWC27 CYB5R1 CYB5R4 CYP51A1 DCTN4 DCUN1D3 DDIT3 DDIT4 DDX19B DDX27 DDX43 DDX49 DEDD2 DFFA DHDDS DIABLO DLGAP3 DMTF1 DNAJA4 DNAJB1
DNAJB11 DNAJB2 DNAJB4 DNAJB6 DNAJB9 DNAJC1 DNAJC2 DNAJC7 DOK1 DOLPP1 DUSP12 DUSP13A DUSP15 DUSP3 DUSP5 DUSP8 DYNC1LI1 ECD EIF2A EIF3I EIF4H EIF5 EMC3 ENOPH1 EOLA2
EPDR1 ERCC8 ERRFI1 ETF1 ETNK2 ETV5 F2RL2 FAF1 FAM219A FAM241B FBXO42 FECH FGF11 FICD FIP1L1 FIZ1 FLCN FXR1 FYRD1 GABARAPL1 GADD45A GARS1 GCLC GCLM GDAP2
GGNBP2 GHITM GID4 GK GMNN GNAI3 GNL2 GNPDA1 GOLGA7B GOLPH3L GOLT1A GOLT1B GORASP2 GOSR2 GPCPD1 GPX3 GRB10 GRB2 GRHL1 GSR GTF2H1 H1-6 HAPSTR1 HBEGF HERC5
HERPUD1 HERPUD2 HINFP HKDC1 HMOX1 HOMER2 HSPA1A HSPA1B HSPA5 HSPA6 HSPA9 HSPB8 IFIT1 IFIT3 IFRD1 IFT56 IKZF5 IL18 IMMT INO80B INTS12 IQCB1 IRAG2 IRS2 ISY1-RAB43
ITPKC JMJD6 KAT7 KCMF1 KCTD5 KCTD9 KIAA0319 KIAA1191 KLC1 KLF11 KLF4 KLF6 KLHDC7B KMT5A KPNA4 KRABD4 KRT16 KRT2 LAMP3 LARP1B LARP6 LDAF1 LOX LRRC37B LRRC59
LRRFIP2 LURAP1L LZTFL1 MACO1 MAFF MAP1LC3B MAP1LC3B2 MAP2K1 MAP2K3 MAP7 MAPRE2 MAPRE3 MARK3 MAX MBOAT1 MDFI MED8 MICA MICU1 MID2 MMP1 MOK MRM3 MSTO1 MTHFD1L
MTHFD2 MTO1 MTRF1L MX1 MXD1 MYC NAA50 NABP1 NAMPT NAP1L2 NAPB NAT8 NAT9 NAXD NCK2 NDEL1 NECAP1 NEURL3 NFIL3 NFKBIB NGFR NGLY1 NIT1 NKAPD1 NOCT
NRG1 NRIP3 NSFL1C NUMBL OASL OCLN ODR4 OFD1 OGFOD1 OLFM2 OPTN ORC3 OSGIN1 OTUD5 OXNAD1 P4HA2 PALM3 PANX2 PARP12 PARP6 PCDHB16 PDRG1 PEA15 PELO PGM3
PHF1 PHKG2 PHTF1 PITPNB PLAA PLEK2 PLEKHF1 PLEKHF2 PMAIP1 PMM2 PMS2 POC5 POLL POLR2C POLR3C POLR3E POLR3F PPCDC PPP1R15A PPP2R2D PPP2R5B PPP3CC PPY PREB PRKAB1
PRKAB2 PRKRIP1 PRNP PSMC3 PSMC3IP PSMC4 PSMC5 PSMD11 PSMD13 PSMD14 PSMD4 PSME3 PUM3 PXDC1 QRSL1 RAB10 RAB33B RAB39B RAB3IL1 RAB5A RAB6A RABGEF1 RAD23B RALY RANBP9
RARS2 RASGRP3 RASSF1 RBM11 RCAN1 RCL1 RELA RELB RELL2 REPS1 RETREG3 REXO2 REXO4 RGS3 RHOB RIOK3 RIPK2 RMND5B RNASE7 RND1 RND3 RNF10 RNF114 RNF115 RNF121
RNF14 RNF146 RNF19B RNF25 RPL4 RRAGC RSL1D1 RSPRY1 RTCA RTF2 SAP30BP SARS1 SCPEP1 SEC24D SEL1L3 SEPHS2 SERAC1 SERINC3 SERP1 SERPINB8 SESN2 SF1 SGTB SH3BP5 SIAH1
SIKE1 SLC10A7 SLC16A6 SLC25A38 SLC35F2 SLC35F6 SLC38A1 SLC3A2 SLC41A2 SLC66A1 SLC7A6OS SLFN5 SMAP2 SMG9 SMOX SNW1 SNX11 SNX6 SOWAHC SPART SPATA2 SPATA2L SPATS2 SQSTM1 SRP54
SRP68 SRPRB SRXN1 ST6GALNAC4 STC2 STX11 STX18 STX5 STX6 STYK1 SUGP1 SUPT20H SUPT7L SUPV3L1 TANGO2 TAX1BP1 TBC1D15 TBC1D23 TBX19 TES TESK1 TEX10 THAP5 THBD THEMIS2
TIMM10B TIMM23B TM2D2 TMED2 TMED5 TMEM167B TMEM208 TMEM268 TMEM37 TMEM39A TMEM62 TMEM79 TNFRSF10A TNFRSF10B TOM1 TOMM34 TOMM40L TOX4 TPD52L2 TPST1 TRIB3 TRIM16 TSC22D2 TSLIG3A TSPYL2
TSSC4 TTC1 TUBA4A TUBB2A TUBB2B TXNL4B TYW5 UAP1 UBAP1 UBC UBE2H UBE2J1 UBE2J2 UBQLN1 UFM1 UIMC1 ULBP2 UPF3B UPP1 USP2 USP3 USP48 UTP4 VAPB VASP
VEGFA VIPAS39 VPS37A VSIG10L VSIG2 VSTM2B WAC WARS1 WDR41 WDR73 WHR1 WIPI1 YARS1 YIPF5 YJU2B YPEL5 YWHAG YY1AP1 ZC3H15 ZCCHC17 ZCCHC4 ZCCHC7 ZCCHC8 ZFAND2A ZFAND3
ZMYM5 ZNF133 ZNF165 ZNF189 ZNF222 ZNF223 ZNF227 ZNF235 ZNF26 ZNF266 ZNF277 ZNF3 ZNF326 ZNF329 ZNF346 ZNF383 ZNF391 ZNF394 ZNF410 ZNF416 ZNF461 ZNF511-PRAP1 ZNF568 ZNF571 ZNF579
ZNF586 ZNF622 ZNF655 ZNF773 ZNF875 ZPR1 ZRANB2 ZRSR2 ZSCAN21 ZSCAN32 ZW10

Down-regulated or lower (515):
ABCB9, ABCD3, ABHD15, ABHD6, ACADSB, ACSF2, ACSS1, ACSS2, ADAM22, ADAMTS15, ADORA1, AFAP1L2, AIF1L, AIG1, AKAP1, ALDH1A3, ALDH3B1, ALDH5A1, ALDH7A1, ALX4, AMACR, ANKRD44, ANKRD9, ANKS6, ANTXR1,
APLN, APOBEC3C, ARB2A, ARHGEF37, ARHGEF40, ARL4C, ARPIN-AP3S2, ARRB1, ARSD, ARSK, ASB13, ASB9, ASF1B, ASIC1, ASIC2, ATF5, ATOH8, AURKA, AXIN2, B3GALNT1, B3GALT4, B3GLCT, B3GNT7, B4GAT1, BBS10,
BCKDHB, BFSP1, BMP5, BMP7, BRI3BP, BRME1, BUB1B, BUB1B-PAK6, C1orf226, C1QTNF6, C4orf46, CABLES1, CABLES2, CACNB3, CACNG4, CACNG6, CADM3, CALHM2, CALM3, CASP2, CAV1, CBX2, CCDC106, CCNA2, CD24,
CD83, CDC14A, CDC7, CDCA7, CDCA8, CDH2, CDK15, CDK2, CDK5R1, CDKN2C, CENPP, CEP41, CHDH, CILK1, CKAP2, CNIH2, CNN2, CNNM1, CNNM3, COLGALT1, COLGALT2, COPG2, CPA4, CPM, CPOX,
CPPED1, CROT, CRTAC1, CRTAP, CSF1, CSGALNACT1, CTDSP1, CTDSPL, CTSO, CXXC5, CYB561A3, CYB5R5, CYP1B1, DCBLD1, DCK, DEPDC1, DEPDC1B, DEPTOR, DGLUCY, DHFR, DHH, DHRS3, DKK3, DLGAP5, DNA2,
DRC10, DSCC1, E2F1, E2F2, EDN1, EEF2K, EEIG2, EEPD1, EFCC1, EFEMP1, EFR3B, EHMT2, EI24, ELF3, ELFN2, ENDOG, ENG, EPB41L4B, EPHA7, ERGIC1, ERLIN2, ESPNL, ETS2, FAABTP, FAM111A,
FAM111B, FAM120C, FAM171A1, FAM81A, FAXC, FBXL17, FBXO27, FBXO32, FBXO5, FEN1, FGF14, FGFR2, FKBP9, FLOT2, FNDC10, FOXRED2, FRAT1, FSTL1, FUT8, FUZ, FZD1, FZD2, FZR1, GABBR2, GANC,
GAS2L1, GCHFR, GDE1, GINS1, GJB2, GLI1, GLI2, GM2A, GMPR, GNAZ, GPD1L, GPR19, GPRIN2, GPX8, GRAMD1C, GRAMD2A, GRB7, GRHL3, GRK5, GRM4, HAPLN3, HAS2, HAS3, HDAC1, HEXIM1,
HHAT, HJURP, HNRNPF, HOXB3, HOXC12, HOXC13, HTR1B, HYAL2, ICMT, IFT70B, IGFBP4, IGFBPL1, IL17RB, INHBB, IRX5, ITGBL1, JAG2, JUP, KAT14, KCNB1, KCTD1, KCTD12, KIF20A, KLHL14, KLHL23,
KREMEN2, KRT19, KRT80, KYAT1, L3MBTL3, LANCL1, LEPROT, LFNG, LGR4, LMNB1, LOXL4, LPCAT1, LPCAT2, LRFN1, LRIG1, LRRC20, LRRC45, LRRCC1, LZTS2, MAGED1, MAMDC2, MAML2, MANSC1, MAP7D2, MAPK11,
MARVELD1, MAT2A, MBLAC2, MC1R, MCCC2, MCM10, MCM3, MCM6, MCM7, MEIS2, MEOX1, MEST, MEX3A, MIEF2, MINDY1, MINPP1, MIPEP, MLPH, MMD, MMP15, MMP2, MMRN2, MPPE1, MRAS, MRI1,
MSH2, MSI2, MXRA5, MXRA8, MYADM, MYD88, MYEOV, NASP, NCAPH, NEGR1, NEK2, NEK6, NEMP2, NETO2, NEURL1B, NFATC2, NIPSNAP1, NONO, NPPC, NPTXR, NPY4R2, NR2F1, NREP, NRP1, NTRK2,
NTSR1, NXPH2, OLFML2A, OPN3, OSGEPL1, OTUB2, P3H4, PADI2, PAGR1, PAPSS1, PAQR4, PAQR8, PARD6G, PATZ1, PAX2, PCDH18, PCDHB7, PCYOX1, PDE4B, PDE5A, PDGFB, PDK3, PEG10, PIGV, PIK3C2B,
PIMREG, PIP4K2B, PITRM1, PLCD4, PLCH2, PLCXD1, PLK1, PLPP3, PM20D1, PNKD, POGLUT3, POLD3, POLE2, POLH, POLR1A, POMGNT2, PPL, PRADC1, PRAME, PRIMA1, PRKCA, PRMT7, PRPS2, PRSS23, PSRC1,
PTCHD3, PTPN6, PYGO2, RAB26, RAB7B, RAET1E, RARG, RASD2, RBBP4, RCC2, RCOR2, RDH10, RET, RFLNA, RHBDL1, RHBDL2, RHOU, RHPN2, RIBC2, RIMS3, RIN1, RIN2, RIPOR3, RMI2, RNASET2,
RNF144A, RNF145, RRM2, RTL10, SACK1D, SAPCD2, SBK1, SCAMP5, SCGB1D1, SCNN1A, SDC1, SDC2, SDC4, SEMA3A, SEMA3F, SEMA4F, SEPTIN6, SEPTIN8, SFRP1, SFXN1, SFXN2, SGO2, SH2D4A, SHMT1, SKIDA1,
SLC16A2, SLC16A3, SLC25A12, SLC25A23, SLC25A40, SLC29A1, SLC29A3, SLC35B2, SLC35F3, SLC39A10, SLC44A1, SLC46A1, SLC4A11, SLC8A1, SLFN13, SLITRK1, SLITRK2, SMAD3, SMAD6, SMARCD2, SMIM14, SMYD2, SNCA, SNN, SORBS2,
SOX13, SOX21, SOX4, SP8, SPARC, SPDL1, SPICE1, SPRY1, SSPN, STARD8, STEAP3, STMN3, STN1, STOM, STOX1, STS, SUFU, SV2A, SYTL2, TAGLN2, TARBP1, TBC1D8, TCF19, TEAD2, TENT5C,
TET1, TFAP2A, TFDP1, TGFB3, TGFBR3, TGIF2, TGM2, THEM6, THRA, THY1, TIMP2, TIPE1, TK2, TLE6, TM4SF18, TM7SF2, TMEM109, TMEM170B, TMEM26, TMEM44, TMPO, TMPRSS2, TMTC4, TMX4, TNFAIP2,
TNFRSF1B, TNS2, TNS3, TOR3A, TP53I11, TPM1, TRIB2, TRIM6-TRIM34, TRIM62, TRIM7, TRPA1, TRPM8, TSPAN15, TSPAN18, TTC12, TTK, TUBB, UBR7, UHRF1, UNC5C, UPK1B, USP18, UXT, VASN, VOPP1,
VPS26B, VSIG10, VSIR, VWA1, VXN, WNT10A, WNT7B, XXYLT1, XYLT2, YPEL1, ZDHHC14, ZMYM3, ZNF117, ZNF488, ZWINT

Study: GSE142210
